# CPT1A

Organism: Homo sapiens
Source: Enrichr library LINCS L1000 CRISPR KO Consensus Sigs
Set type: genes differentially expressed after knockdown, knockout, mutation or overexpression of the named gene
Resource: https://maayanlab.cloud/sigcom-lincs/#/Download

Up-regulated or higher (247):
ABCC4, ABCG2, ACE2, ACSL6, ACTC1, ADA2, ADGRG6, AHNAK2, AHSP, AK1, AKR1B10, ALDH1A1, ALOX5AP, AMACR, AOAH, AQP1, AQP3, ARG1, ASB9, ASPM, ASXL2, ATP8A1, AUTS2, BASP1, BBOX1,
C1QA, C1QB, C1R, C1S, CA12, CALML3, CANX, CAPG, CAPRIN2, CCNF, CD177, CD69, CD93, CDC20, CDC42EP4, CDH1, CEACAM6, CEACAM7, CELSR2, CKB, CLCA2, CLCA4, CLCN3, CLIC3, CLIP3,
CLU, COL4A5, COL4A6, COL7A1, COPS7A, COQ8A, CPA3, CRCT1, CSE1L, CSGALNACT1, CSRP1, CST7, CSTA, CTSB, CTSG, CXCL12, CXCL13, CXCL14, CYP4F3, DDX17, DNASE1L3, DSC3, DSG3, EFNB2, EGFR,
EIF4G3, ENO3, ENPP2, EPB42, EPHB2, ETS2, FABP7, FBL, FBN2, FCN1, FERMT1, FGFBP1, FGFR3, FIS1, FXYD1, FXYD3, GATM, GPI, GPX3, GRIA2, GSAP, HACD1, HAVCR1, HBD, HGSNAT,
HLA-DQA1, HLA-DRA, HLF, HNRNPA2B1, HOPX, HSPB8, IKBKE, IL18, IL1RN, IMPDH2, ITGB2, ITGB4, IVL, IVNS1ABP, JUP, KAT7, KCNJ15, KCNJ16, KCNJ2, KIF20A, KRT1, KRT13, KRT14, KRT15, KRT5,
KRT6A, KRT6B, LIPC, LIPG, LONP2, LRRC37A3, LTBP2, LXN, LY6D, LY86, LYPD3, LYST, MAFB, MALL, MAP7, MAST4, MELK, MINDY1, MMP12, MNDA, MSRB2, MTMR4, MYCL, MYL1, MYL6B,
NBR1, NDRG4, NEBL, NEFH, NKG7, NPIPB3, NRCAM, PCSK1, PDE4B, PDE4D, PERP, PHKA1, PI3, PKM, PKP1, PLAGL1, PLEK2, PLK1, PLSCR4, PMP2, PPP1R3C, PRC1, PRUNE2, PTER, PTGES,
PTPN13, RAB4A, RALB, RAPGEF2, RGS1, RHCG, RHOBTB3, RNASE6, RXYLT1, S100A12, S100A7, S100A9, SACS, SATB2, SCARA3, SCD5, SCEL, SELENBP1, SELL, SEMA3F, SERPINA1, SERPINB2, SERPINB3, SERPINB4, SERPINB5,
SFN, SIK1, SLA, SLC17A3, SLC22A4, SLC22A5, SLC25A37, SLC27A2, SLC2A5, SLC47A1, SLC4A1, SPINK4, SPINK5, SPINT2, SPOCK1, SPRR1A, SPRR1B, SPRR2B, SPRR3, SRC, STOM, SVIL, TAL1, TARBP1, TARP,
TCN1, TFEC, TMPRSS11D, TNNC1, TNS1, TNS3, TP53BP1, TP63, TPI1, TPM2, TPM4, TRIM29, TSPAN7, TUBB, UBE2E1, WDR6, XPO7, ZBED2, ZBTB20, ZNF185, ZNF274, ZNF750

Down-regulated or lower (241):
AASDHPPT, ABHD3, ACSL3, ADGRL2, ADH1B, ADIPOQ, ADORA2B, ALB, ALDH1A3, AMIGO2, ANO1, ANXA1, ANXA4, APOB, ARNT2, ASPH, ASPN, ATF3, ATF4, ATP5MG, BAMBI, BAX, BCAT1, BCL10, BIK,
BIRC3, BPHL, C7, CADM1, CAPN1, CCL2, CCL20, CCL8, CCN1, CCP110, CD52, CD55, CDK2AP2, CEP57, CFD, CHAC1, CHI3L1, CHKA, CIDEC, CLDN10, CLDN3, CLEC2B, CLEC3B, CLIC5, CNN3,
COL15A1, COL1A2, COL3A1, COL6A1, COL6A2, CP, CPM, CPT1A, CSRP2, CTDSPL, CTH, CXCL8, CYP1B1, DDIT3, DDX10, DHRS2, DPP4, EFHC1, EFHD1, EGR1, EIF5B, ELOVL5, EPCAM, EPS8, EVI2A,
F3, FABP4, FADD, FADS3, FDX1, FEZ1, FGFR2, FGG, G0S2, GABRP, GADD45A, GCH1, GEM, GJA1, GOLM1, GPC3, GPX4, GPX7, GRK2, GRK5, GSTM3, GTF2B, GUCY1A1, HDAC9, HIRA,
HOXB6, HS2ST1, HSPA1A, ID1, IFI44, IFI6, IFIH1, IFIT1, IFT25, IGFBP5, IL1R1, ISG15, ISG20, ISYNA1, KLF6, KRT23, LARP6, LHFPL2, LRRFIP1, LYN, LYVE1, MDK, MEIS2, MFAP5, MGP,
MMD, MME, MMP1, MMP7, MRPL18, MT1F, MT1G, MT1HL1, MT1M, MT1X, MYH10, MYRF, NAT1, NBPF10, NDUFV2, NKAPD1, NMU, NPAT, NRGN, NRN1, NUDT9, NVL, NXN, OSBPL8, PARP2,
PDGFRA, PEG10, PEG3, PHF20, PKP2, PLAAT3, PLIN1, PLIN2, PLS3, PMM2, PNPLA2, PPP2R1B, PRKAR2B, PROM1, PSMG2, PTGER3, PTGIS, PTS, RAB13, RAB9A, RASGRP3, RBM4, RBMS1, RBP4, RGS10,
RPA3, RTN1, SAT1, SC5D, SCG5, SCGB1D2, SCGB2A1, SCGB2A2, SDC2, SDC4, SDHD, SEMA3C, SEPHS2, SERPINA5, SIK3, SLC35E3, SMCHD1, SNAI2, SNAP29, SPA17, SPINK1, SPTSSA, SRPX, SSBP2, SST,
SYBU, TAGLN2, TCEAL9, TGIF2, THBS2, THYN1, TIMM8B, TIMP1, TMC5, TMEM123, TMEM126B, TMEM135, TMEM259, TMSB15A, TNFRSF21, TRAPPC4, TRIB3, TUBA1A, TUBB2A, TUBB2B, TUBB6, TWIST1, TWSG1, TXNDC9, UAP1,
UBE2E3, UBE4A, UCP2, UFD1, UVRAG, VAPA, VNN1, VPREB3, VPS72, VTCN1, YTHDF1, YWHAB, ZNF232, ZNF281, ZNF415, ZNF91
